Set: BRD-K20285085_fostamatinib_HS578T_24_h_3.33_um
Species: Homo sapiens
Database: Harmonizome dataset LINCS L1000 CMAP Signatures of Differentially Expressed Genes for Small Molecules
Set type: small molecule perturbation
Association: gene-small molecule associations by differential expression of gene following small molecule perturbation
Measurement: gene expression by L1000 assay

Increased expression (57):
MAP2K5, TIMP3, MYO6, SSR4, SLC5A3, AGL, TFAP2A, NBPF10, VPS28, MTSS1, DDX3Y, SH3BP5, SCD5, SH3BGRL, H2BC5, SOCS2, APOD, ASPN, FOXO4, ATRX, HS2ST1, ITM2C, PLCB1, MX2, RDX,
SERPINF1, RAB13, ATP9A, IGF1, IGHD, RARRES2, WASHC4, CTSK, QPRT, COMP, IGHM, IGKV1-5, ANK3, SRPK2, NDN, LGALS4, COL11A1, P4HTM, 1060P11.3, CYP4B1, S100A8, LPAR6, IFITM1, G0S2, CEP57,
TPR, MAGEA3, DKK3, DLK1, PCK1, FRZB, ADIRF

Decreased expression (58):
- AK4 (adenylate kinase 4)
- AKAP12 (A-kinase anchoring protein 12)
- ARL4C (ARF like GTPase 4C)
- ATF5 (activating transcription factor 5)
- BID (BH3 interacting domain death agonist)
- CALML5 (calmodulin like 5)
- CDC42 (cell division cycle 42)
- CDC45 (cell division cycle 45)
- CDC6 (cell division cycle 6)
- CDK2 (cyclin dependent kinase 2)
- CENPU (centromere protein U)
- DTL (denticleless E3 ubiquitin protein ligase adapter)
- ECT2 (epithelial cell transforming 2)
- EIF5A (eukaryotic translation initiation factor 5A)
- ETNK1 (ethanolamine kinase 1)
- EXO1 (exonuclease 1)
- FABP5 (fatty acid binding protein 5)
- GATM (glycine amidinotransferase)
- GDF15 (growth differentiation factor 15)
- GLIPR1 (GLI pathogenesis related 1)
- GOLM1 (golgi membrane protein 1)
- GTPBP8 (GTP binding protein 8)
- HS3ST1 (heparan sulfate-glucosamine 3-sulfotransferase 1)
- HSPA5 (heat shock protein family A (Hsp70) member 5)
- IGFBP5 (insulin like growth factor binding protein 5)
- JUN (Jun proto-oncogene, AP-1 transcription factor subunit)
- KLF4 (KLF transcription factor 4)
- KRT7 (keratin 7)
- LRIG1 (leucine rich repeats and immunoglobulin like domains 1)
- MAFF (MAF bZIP transcription factor F)
- MCM10 (minichromosome maintenance 10 replication initiation factor)
- PCNA (proliferating cell nuclear antigen)
- PDLIM5 (PDZ and LIM domain 5)
- PEX11A (peroxisomal biogenesis factor 11 alpha)
- PFKP (phosphofructokinase, platelet)
- PGC (progastricsin)
- PHLDA1 (pleckstrin homology like domain family A member 1)
- PHLDA2 (pleckstrin homology like domain family A member 2)
- PLOD2 (procollagen-lysine,2-oxoglutarate 5-dioxygenase 2)
- PRC1 (protein regulator of cytokinesis 1)
- PSCA (prostate stem cell antigen)
- RFC2 (replication factor C subunit 2)
- S100P (S100 calcium binding protein P)
- SERPINE1 (serpin family E member 1)
- SHCBP1 (SHC binding and spindle associated 1)
- SLC4A4 (solute carrier family 4 member 4)
- SOAT1 (sterol O-acyltransferase 1)
- SORD (sorbitol dehydrogenase)
- SPP1 (secreted phosphoprotein 1)
- SRPX (sushi repeat containing protein X-linked)
- STEAP1 (STEAP family member 1)
- STK17A (serine/threonine kinase 17a)
- STK39 (serine/threonine kinase 39)
- TFRC (transferrin receptor)
- TNFAIP3 (TNF alpha induced protein 3)
- TUBB2A (tubulin beta 2A class IIa)
- WNT5A (Wnt family member 5A)
- ZDHHC6 (zDHHC palmitoyltransferase 6)
